Physiology pathology transporters substrates profiles, PMC4417677 (Table1)
Homo sapiens, Enrichr library Table Mining of CRISPR Studies

Study: PMC4417677
Set type: hits from tables of published CRISPR screens

Genes (21):
ABCB1, ABCB11, ABCC1, ABCC2, ABCC3, ABCC5, ABCG2, SLC10A1, SLC10A2, SLC22A1, SLC22A2, SLC22A3, SLC22A4, SLC22A5, SLC22A6, SLC22A7, SLC22A8, SLC47A1, SLCO1A2, SLCO1B1, SLCO1B3
